# CPC013 SKB 24H-BRD-K80786583-10.0

Organism: Homo sapiens
Source: Enrichr library LINCS L1000 Chem Pert
Set type: genes differentially expressed after treatment with a drug or compound
Resource: https://clue.io/

Up-regulated or higher (134):
- ABCA5 (ATP binding cassette subfamily A member 5)
- ACOX1 (acyl-CoA oxidase 1)
- ACTG1 (actin gamma 1)
- ADCYAP1 (adenylate cyclase activating polypeptide 1)
- AGO2 (argonaute RISC catalytic component 2)
- AIRIM (AFG2 interacting ribosome maturation factor)
- ALDH1L1 (aldehyde dehydrogenase 1 family member L1)
- ALDOB (aldolase, fructose-bisphosphate B)
- ALG8 (ALG8 alpha-1,3-glucosyltransferase)
- AMDHD2 (amidohydrolase domain containing 2)
- ANK2 (ankyrin 2)
- ANPEP (alanyl aminopeptidase, membrane)
- AOC4P (amine oxidase copper containing 4, pseudogene)
- AP2S1 (adaptor related protein complex 2 subunit sigma 1)
- APOOL (apolipoprotein O like)
- AQP1 (aquaporin 1 (Colton blood group))
- ARHGAP22 (Rho GTPase activating protein 22)
- ARHGEF3 (Rho guanine nucleotide exchange factor 3)
- ARID5B (AT-rich interaction domain 5B)
- ARIH1 (ariadne RBR E3 ubiquitin protein ligase 1)
- ASB6 (ankyrin repeat and SOCS box containing 6)
- ATP11B (ATPase phospholipid transporting 11B (putative))
- ATP1A1 (ATPase Na+/K+ transporting subunit alpha 1)
- ATP2C1 (ATPase secretory pathway Ca2+ transporting 1)
- ATXN2L (ataxin 2 like)
- AURKA (aurora kinase A)
- B4GALNT1 (beta-1,4-N-acetyl-galactosaminyltransferase 1)
- BAX (BCL2 associated X, apoptosis regulator)
- BMP7 (bone morphogenetic protein 7)
- BSPRY (B-box and SPRY domain containing)
- C11ORF48
- C5 (complement C5)
- CACNA1D (calcium voltage-gated channel subunit alpha1 D)
- CARMIL1 (capping protein regulator and myosin 1 linker 1)
- CASP1 (caspase 1)
- CCKAR (cholecystokinin A receptor)
- CCL25 (C-C motif chemokine ligand 25)
- CCNC (cyclin C)
- CCND1 (cyclin D1)
- CCNE2 (cyclin E2)
- CD84 (CD84 molecule)
- CDC42EP4 (CDC42 effector protein 4)
- CDHR1 (cadherin related family member 1)
- CENPM (centromere protein M)
- CFH (complement factor H)
- CFHR4 (complement factor H related 4)
- CHI3L1 (chitinase 3 like 1)
- CHMP6 (charged multivesicular body protein 6)
- CLDN7 (claudin 7)
- CNPY2 (canopy FGF signaling regulator 2)
- COL4A3 (collagen type IV alpha 3 chain)
- COL8A1 (collagen type VIII alpha 1 chain)
- CORIN (corin, serine peptidase)
- CRBN (cereblon)
- CYB5A (cytochrome b5 type A)
- CYLD (CYLD lysine 63 deubiquitinase)
- DICER1 (dicer 1, ribonuclease III)
- DPM2 (dolichyl-phosphate mannosyltransferase subunit 2, regulatory)
- DPYSL3 (dihydropyrimidinase like 3)
- DPYSL4 (dihydropyrimidinase like 4)
- DSC2 (desmocollin 2)
- DTL (denticleless E3 ubiquitin protein ligase adapter)
- DUSP7 (dual specificity phosphatase 7)
- DYNC1LI1 (dynein cytoplasmic 1 light intermediate chain 1)
- DYRK2 (dual specificity tyrosine phosphorylation regulated kinase 2)
- E2F2 (E2F transcription factor 2)
- EDA2R (ectodysplasin A2 receptor)
- EHD1 (EH domain containing 1)
- EIF4EBP1 (eukaryotic translation initiation factor 4E binding protein 1)
- ELK4 (ETS transcription factor ELK4)
- EMC7 (ER membrane protein complex subunit 7)
- EPB41L3 (erythrocyte membrane protein band 4.1 like 3)
- EPRS1 (glutamyl-prolyl-tRNA synthetase 1)
- ERLIN1 (ER lipid raft associated 1)
- ESR1 (estrogen receptor 1)
- FAM13A (family with sequence similarity 13 member A)
- FBXO11 (F-box protein 11)
- FGFR2 (fibroblast growth factor receptor 2)
- FSCN1 (fascin actin-bundling protein 1)
- GDI2 (GDP dissociation inhibitor 2)
- GEMIN8 (gem nuclear organelle associated protein 8)
- GGT1 (gamma-glutamyltransferase 1)
- GP9 (glycoprotein IX platelet)
- GTF2H2B (general transcription factor IIH subunit 2B (pseudogene))
- HDC (histidine decarboxylase)
- HHEX (hematopoietically expressed homeobox)
- HLF (HLF transcription factor, PAR bZIP family member)
- HNF4G (hepatocyte nuclear factor 4 gamma)
- HPRT1 (hypoxanthine phosphoribosyltransferase 1)
- HSP90B1 (heat shock protein 90 beta family member 1)
- HSPH1 (heat shock protein family H (Hsp110) member 1)
- IGHM (immunoglobulin heavy constant mu)
- JPT2 (Jupiter microtubule associated homolog 2)
- KHSRP (KH-type splicing regulatory protein)
- KLHL21 (kelch like family member 21)
- KRT8P12 (keratin 8 pseudogene 12)
- LDB3 (LIM domain binding 3)
- LOXL1 (lysyl oxidase like 1)
- MELK (maternal embryonic leucine zipper kinase)
- MTCL1 (microtubule crosslinking factor 1)
- NOS3 (nitric oxide synthase 3)
- NPC1 (NPC intracellular cholesterol transporter 1)
- NPEPL1 (aminopeptidase like 1)
- NQO2 (N-ribosyldihydronicotinamide:quinone dehydrogenase 2)
- NREP (neuronal regeneration related protein)
- PAX4 (paired box 4)
- PHGDH (phosphoglycerate dehydrogenase)
- PHKB (phosphorylase kinase regulatory subunit beta)
- PLCE1 (phospholipase C epsilon 1)
- PLXNA1 (plexin A1)
- POLD4 (DNA polymerase delta 4, accessory subunit)
- PRX (periaxin)
- PSG1 (pregnancy specific beta-1-glycoprotein 1)
- PSIP1 (PC4 and SRSF1 interacting protein 1)
- PTK2B (protein tyrosine kinase 2 beta)
- PTPRF (protein tyrosine phosphatase receptor type F)
- REEP4 (receptor accessory protein 4)
- RFX1 (regulatory factor X1)
- RGS5 (regulator of G protein signaling 5)
- SKIC2 (SKI2 subunit of superkiller complex)
- SNHG20 (small nucleolar RNA host gene 20)
- SOX11 (SRY-box transcription factor 11)
- SQLE (squalene epoxidase)
- SYK (spleen associated tyrosine kinase)
- THAP11 (THAP domain containing 11)
- TMEM50A (transmembrane protein 50A)
- TNFRSF11B (TNF receptor superfamily member 11b)
- TRAPPC3 (trafficking protein particle complex subunit 3)
- UBE2C (ubiquitin conjugating enzyme E2 C)
- WNT7A (Wnt family member 7A)
- WSB2 (WD repeat and SOCS box containing 2)
- XPNPEP2 (X-prolyl aminopeptidase 2)
- ZNF586 (zinc finger protein 586)
- ZWILCH (zwilch kinetochore protein)

Down-regulated or lower (131):
ACAA2 ACKR4 ACSBG1 ADAM17 ADO AFF1 AGO1 AGRN AJAP1 ANGEL2 AP3S2 ARHGAP25 ARHGEF2 ATG4A ATP6V0A1 BCAT2 BCLAF1 BGN C1RL CACNB1 CALCRL CALHM2 CALML5 CCDC25 CCL18
CD27 CD33 CDC14A CDH6 CDKL3 CHD7 CHRNA4 CHRNG CHST3 CLSTN1 CMA1 CNOT8 COPE COPZ1 CRB1 CSGALNACT2 CSNK2A1 CTSS CTSZ DECR2 DKC1 DNAJC22 DNAJC6 DPYSL4 DRD1
EBP EEF1D EGFR EIF2B3 ELK1 ESRRA EXT2 FAM53B FRMD4B FRMPD4 GAPDH GATA3 GCG GDPD5 GGA1 HLA-DMA HNRNPL HTR2C HTR3A IDH3A IFT122 IFT81 IGF2R IGFALS IGFBP1
IKBKE IL22RA1 ISG20 ISL1 ITCH JMJD7 KIAA0319L KIAA0509 KIFBP KIR2DL2 LCOR LGR4 LILRB2 LINC01565 LSM5 MEAK7 NALF2 NAV2 NCKAP1 NPHS1 NPHS2 NRP1 NRSN2 NRTN NUP133
NUP98 OR10J1 P2RY14 P2RY2 PDE4DIP PIGB PLEKHH3 POP4 PPP1R3A PTGDR PTGER3 RADX RBCK1 SHC1 SKP1 SNHG32 SRC STAT3 TBL1Y TCERG1 TCF12 TCF3 TDRD3 TEDC2 TESK1
TLK1 ZNF783 ZNF821 ZNHIT2 ZSCAN12 ZYX
